Experiment: ESR1 KO MOUSE GSE9371 CREEDSID GENE 2430 UP
Species: Mus musculus (genes given as human orthologs)
Database: ChEA3 benchmark signatures
Content: genes that go up after a single transcription factor is knocked out, knocked down or overexpressed (GEO study)

Genes (283):
ABCA3, ABCB8, ACACA, ACOT1, ACSF3, ACSM3, ACVRL1, ADAT2, ADH1A, ADH7, ADTRP, AHSP, AIFM2, AIG1, AKAP1, AKNA, ALB, AMY1A, ANGPTL3, ANKRD1, ANXA8, APBB1, APOA2, AQP7, ASNS,
ATL2, ATP2A3, ATP2B4, ATRIP, BBS2, BCDIN3D, BDH1, BMP4, BMP6, BMX, BRF2, C1QTNF3, C4B, CALML4, CARMIL1, CASP1, CBR3, CCDC85B, CD46, CD79B, CD99, CDK5RAP1, CEBPA, CEBPZOS, CEP131,
CHDH, CIDEC, CLEC10A, CLEC1B, CLSTN3, CLYBL, CMBL, CNOT9, COL8A2, COMP, COQ6, COQ8B, CPN2, CPT1C, CRACR2B, CREB5, CTH, CTNNBL1, CXXC5, CYGB, CYP2E1, CYTL1, DBP, DCHS1, DENND1A,
DGAT2, DMAC2L, DOP1A, DUSP10, DYNC2LI1, EBF2, ECHDC3, EGR1, ENTPD4, ETFBKMT, F5, FABP1, FAM219B, FAM229B, FBXO21, FBXO31, FEZ1, FGA, FHL2, FOXRED1, FXN, GALNT15, GC, GCDH, GIPC2,
GLB1L2, GNG7, GNPAT, GP9, GPAT3, GPLD1, GSTO2, GSTZ1, GYPA, GYS1, H4C3, HEG1, HEXD, HLF, HLX, HMCES, HOXA7, HOXB5, HP, HPSE, HSD11B1, IFIT3, IMMP2L, INAFM1, INMT,
INPP5J, IRF4, IRF6, IRS2, ISOC1, ITIH2, ITPR3, JPH2, JUNB, KANK1, KAT8, KDM8, KLHDC8B, KLK10, KRT18, KYAT3, LDHD, LEFTY1, LIPT2, LMOD1, LRG1, LRRN4CL, MAL2, MAP1B, MED25,
MED31, METTL27, MIRLET7B, MME, MMP3, MRPS27, MRS2, MTHFD1L, MYL7, MYLIP, MYRIP, NCLN, NDE1, NDRG1, NIT2, NLRX1, NMNAT3, NOA1, NOB1, NPY, NR1D1, NRGN, NTN4, NUBPL, OCEL1,
ORAI3, ORM1, ORMDL3, OVCA2, PAOX, PCCB, PCOLCE2, PDIA5, PECAM1, PER1, PER2, PEX11A, PFKFB3, PIK3IP1, PLCD3, PLCXD3, PLEK, PLEKHA2, PLEKHO1, PNCK, PNPO, POLG2, POLN, POLR1B, POLR1HASP,
PON1, PPARA, PPM1M, PPP1R15A, PPP6R1, PRKG1, PROCR, PTCD1, PTPN3, PTRH1, PUS7, PXMP2, PYCR3, RAB40C, RAMP2, RARB, RASA3, RASD1, RASD2, RBM45, RDH13, RGL3, RGS18, RGS2, RNF125,
RPS6KC1, RSPH9, RUVBL2, S100B, SELENBP1, SEPTIN5, SERTAD2, SFT2D3, SFXN1, SGK2, SLC22A3, SLC4A1, SLC6A7, SLC7A5, SMAD6, SMIM3, SNAP29, SNTA1, SOX18, STAP2, STAT5A, STBD1, STX11, SUOX, SUSD2,
TAF1B, TAF1C, TBC1D32, TCAP, TCEA3, TEAD3, TEF, TENT5C, TES, THBS1, TIE1, TMEM192, TMEM37, TMEM45B, TNS2, TOMM40, TPPP, TRARG1, TRIM67, TTC19, TTC23, TTR, TWIST1, TXNIP, UBE2O,
USP2, VPS37D, VWF, WNK4, XIRP1, ZBTB16, ZBTB7B, ZFHX4
